BRD-K08547377_Irinotecan hydrochloride trihydrate_MCF7_6.0_h_10.0_um
Homo sapiens, Harmonizome dataset LINCS L1000 CMAP Signatures of Differentially Expressed Genes for Small Molecules

Set type: small molecule perturbation
Association: gene-small molecule associations by differential expression of gene following small molecule perturbation
Measurement: gene expression by L1000 assay

Increased expression (28):
HLA-B, CHI3L1, ARMCX1, CDKN1A, FHL1, LMO3, DSP, G0S2, HSD17B6, SULF1, HLA-C, BEX4, HLA-DQA1, ACAD8, ADGRF5, PERP, HLA-DQB1, S100A8, SESN1, DPP4, TMEM45A, TRIM22, RPS4Y1, 1060P11.3, MMP12,
KRT15, CITED2, AREG

Decreased expression (29):
- ABCG1 (ATP binding cassette subfamily G member 1)
- AKR1C3 (aldo-keto reductase family 1 member C3)
- AMD1 (adenosylmethionine decarboxylase 1)
- ANXA7 (annexin A7)
- APOD (apolipoprotein D)
- AURKA (aurora kinase A)
- CDC20 (cell division cycle 20)
- CDC42 (cell division cycle 42)
- CENPA (centromere protein A)
- COPS7A (COP9 signalosome subunit 7A)
- DHRS9 (dehydrogenase/reductase 9)
- DNAJC12 (DnaJ heat shock protein family (Hsp40) member C12)
- GRWD1 (glutamate rich WD repeat containing 1)
- KIF20A (kinesin family member 20A)
- LBR (lamin B receptor)
- MARCKS (myristoylated alanine rich protein kinase C substrate)
- MITF (melanocyte inducing transcription factor)
- MTHFD2 (methylenetetrahydrofolate dehydrogenase (NADP+ dependent) 2, methenyltetrahydrofolate cyclohydrolase)
- PARP2 (poly(ADP-ribose) polymerase 2)
- PFN2 (profilin 2)
- PLK1 (polo like kinase 1)
- PROM1 (prominin 1)
- RASA1 (RAS p21 protein activator 1)
- SKP1 (S-phase kinase associated protein 1)
- SNCA (synuclein alpha)
- TLE1 (TLE family member 1, transcriptional corepressor)
- TNFSF10 (TNF superfamily member 10)
- TOP2A (DNA topoisomerase II alpha)
- ZMYM2 (zinc finger MYM-type containing 2)
